# PDK1 knockdown 96h HEPG2

Organism: Homo sapiens
Source: Enrichr library L1000 Kinase and GPCR Perturbations
Set type: genes differentially expressed after knockdown, knockout, mutation or overexpression of the named gene
Resource: https://clue.io/

Up-regulated or higher (300):
AADAC AARS1 ABCB11 ABCD1 ACADSB ACIN1 ACKR5 ACSM1 ACTA2 ACTMAP ADIPOR1 ADSL AGAP2 AIM2 AKR1C4 AKT1 ALAD ALDOAP2 ANKMY1 ANKRD55 APEH APOE AQP2 ARMC1 ASIC3
ATAD5 ATP2B3 ATXN10 ATXN2 C10orf95 CACNB4 CCDC40 CCDC59 CCDC69 CCIN CCZ1B CD180 CD300A CDH15 CEACAM4 CEMP1 CENPA CEP152 CES1 CFAP46 CHRNA4 CIITA CLDN9 CNTRL CORO1B
CORT CPN2 CPSF1 CPSF4 CR1 CRYGC CST4 CTIF CUL4A CXCL2 CYP27A1 DCAF13 DCAF6 DENND4B DENND5B DLX6 DNAH2 DNAJB12 DNAJC6 DR1 DTNB EFR3B EIF2AK2 EIF2B4 EIF4A2
ELP6 ENPP4 ERCC8 FABP1 FAM174B FAM184A FBXL4 FBXL8 FCN2 FES FGF8 FKBP1B FOXD3 FOXRED2 FXYD7 GABRR2 GALT GAPDH GDF15 GEMIN2 GFRA3 GGTLC2 GNAI1 GPATCH3 GPT
GRHPR GRPEL1 H1-1 HCRTR1 HEMK1 HES2 HOXA5 HOXA6 HOXA7 HOXD1 HRC HS1BP3 HTR7P1 IBTK IDI1 IDUA IL3RA INPP4A IRF2 IRF4 IVD LAMP2 LEPR LIG1 LILRA1
LIMD1 LOC100129648 LOC100131510 LOC100287590 LOC339290 LRP5 LTA LYRM2 MAP2K5 MAP3K13 MAP4K3 MAPK4 MAST3 MBL1P MED28 MGAT1 MIR600HG MIR622 MRPL44 MRPL58 MRPS12 MRPS7 MRTFA MSH6 MTMR4
MTSS2 MYBPC3 MYT1L N4BP1 NACC2 NCDN NDUFS3 NECAB3 NECTIN1 NEDD8 NFKBIL1 NGLY1 NLE1 NME3 NR2F1 NUDT3 ONECUT2 OPRPN OR2S2 OSBP OTUD4 PACSIN2 PANK3 PARP3 PARP6
PARPBP PATZ1 PCBD1 PCYT1B PDCD2 PEX16 PFKFB1 PIM2 PIP5K1C PISD PLAC4 PLCB1 PLCB2 PLD3 POLR3B POM121 POR PPIE PPP6C PSMD5 PSME2 PTCD2 PTK7 PTTG2 PYROXD1
QTGAL RAB11FIP2 RABEP1 RAPSN RBBP4 RBBP9 RBM19 RBM22 RBM5 RBMS3 RECQL5 RGS14 RIF1 RNF114 RPL37 RPL6 RPS6KA5 RXFP3 SASH3 SCN1A SCN7A SCTR SDK2 SEC61B SEMA4G
SGSH SH2D3C SHBG SIKE1 SIL1 SLC12A4 SLC1A5 SLC1A6 SLC5A5 SLC6A11 SLCO5A1 SLF2 SMARCA5 SNHG20 SNRNP40 SNX29 SOD2 SORBS2 SPATA1 SPECC1L SRRM2 ST3GAL5 ST8SIA5 STAP2 SUCLG2
SULT1E1 SUPT7L SYT2 TAF4B TASL TBX2 TCOF1 TCP11L1 TEKT2 THAP1 THEM6 THPO TINF2 TK2 TLR6 TMED5 TNFSF11 TNFSF15 TOMM40 TOR3A TRMT1L TRPM6 TRPV4 TSHZ2 TTC31
TTC38 TTLL12 TUBGCP4 TXLNG TXNDC15 TXNL4B UBE2O UBTF UGT2B4 UPK3A USP21 VAX2 VCPIP1 VGF VPS39 WDCP WHRN WNT1 WNT11 WTAP ZCCHC8 ZFP30 ZNF460 ZNF484 ZSCAN5A

Down-regulated or lower (300):
RNF24, NGF, RAB27A, CNPY4, MIA2, RANBP2, ATP2B4, ANKS1B, GLP2R, SEMA7A, TRAC, POLR1F, CTSV, CASR, CELF3, HCFC1, GJB3, ZNF814, NALF1, RHBDD3, KDM7A, SCNN1G, ORC5, AMOT, ZNF8,
MPL, FOXL2, WT1-AS, ARHGAP1, TRIM48, MTCH1, SLC6A5, WRNIP1, MYO16, HERC4, ARVCF, HNRNPA3P1, FRS2, RFPL3S, SCGB1D2, EPN1, NEUROD2, HS2ST1, EPPK1, EPCAM, KLF3, SCFD1, CX3CL1, RIPOR1, GPR31,
RAD51C, LINC01565, DERL2, ZNF174, GRM5, CUZD1, CCDC81, DIO3, ZNF407, MRC2, CFAP410, GJC2, BBS9, ATAT1, HIP1R, HUS1, LTB4R2, SFTPA2, PKDREJ, ELOVL1, KIR2DL2, NIF3L1, PPP6R1, AP5Z1, RNF122,
TRGV5, SLC25A31, EMX1, AKAP4, COQ9, SF3B1, TMBIM4, DST, EXOC6B, S100A10, TRPC5, LY6G6E, CERNA1, FBXW4P1, BORCS8, SPRYD7, DLGAP1, COPB2, GJA9, LGI2, CCDC82, MICAL2, COLEC10, PHLDA2, GOLGA4,
IL5RA, CSPG4, HPS4, KLF12, ARHGEF5, KCNJ14, TTI2, TMEM254, RAP1B, HIC1, OCRL, C13ORF41, CYLC1, ALPK3, DUSP8, IRF3, MRM2, SRF, SMAGP, ANKHD1, ZMIZ1, VWA7, SNX29P2, GPR162, NLRP2,
TLL2, GPATCH4, TNS4, TOLLIP, OLR1, SNTB2, RAN, CHRNB3, MYL7, KAT8, DHX30, MAGEA5P, PSMB6, HIPK2, FBXL6, SMAD6, LTBP1, LSM5, IDI2-AS1, POLR3K, OR1F2P, RHBDF1, ZNF706, BAG6, TBX4,
KLHL25, KIAA1549L, IGHV5-78, SUPT20H, FASTK, TNFSF18, GALR1, GAB1, SAMD9, NFIX, PTK6, ADAM2, PITX1, H2BC3, DCHS2, IKBKG, KATNB1, VWA1, THNSL1, PKP3, BAIAP2L2, SNTA1, POF1B, FURIN, VDAC1,
H2BC13, PANX1, PPP2R2D, CSTF1, UFD1, CCT6B, IMPA2, ZFAND3, WNT16, CYP2A13, MPPED1, ZNF783, DENND2A, STS, ACR, PDAP1, ABHD17A, HLA-DPB1, PREX2, PDE4D, NSUN7, IFT56, L1TD1, H4C2, LOC79999,
MED14, RNF32, SERPING1, LCOR, PNLIPRP2, SLC28A3, POLR2J, IFNA8, ZNF771, PDE12, ENOSF1, DYRK1A, TSPOAP1, OR2W1, TRDMT1, SPICE1, MSH4, UBXN4, OR7E87P, ELAVL2, GPKOW, CREBZF, HIGD1B, ELAVL3, PPARA,
HOXA2, SP2, ZBP1, ADCY8, GPN1, MED8, KLHL4, EVX1, BAZ2A, PDS5B, EXOC2, LMAN1L, ADAM30, FCN1, OR3A3, HPSE2, CRCP, LAMA1, HNRNPM, GULP1, AGTR2, DLGAP4, PLD2, SLIT1, FXYD5,
UCKL1, MAGEA8, SLC13A4, RBMY2FP, WNT8B, GLRA1, GTF2E2, CTRL, MRPL3, ESR1, LCAT, NUDT7, INS, CSNK1E, SAXO6, PAPOLG, CEND1, WDR44, FKBP8, FKBP6, KPNA4, POU6F1, SNRPA1, BTBD18, DNM1,
PRRX2, DUX1, FAF1, STK25, TIMM50, DYNC1I2, SRI, ADGRD2, TWSG1, TCF3, MRPS18A, ITGAE, XIAP, TNR, FPR2, AP2B1, SKAP2, KPNA3, OR12D2, NKX2-2, NCAN, CRHBP, GPR37, KPLCE, PSMD2
